Compound: neostigmine bromide
Species: Homo sapiens
Database: DSigDB
Evidence: expression signature from Connectivity Map microarrays

Down in HL60 cells (1):
SLC16A3

Down in MCF7 cells (6):
- NPIPB11 (nuclear pore complex interacting protein family member B11)
- NPIPB5 (nuclear pore complex interacting protein family member B5)
- NPIPB4 (nuclear pore complex interacting protein family member B4)
- NPIPB3 (nuclear pore complex interacting protein family member B3)
- LOC613037
- TRMT2B (tRNA methyltransferase 2B)

Up in MCF7 cells (1):
- AP1S1 (adaptor related protein complex 1 subunit sigma 1)

Down in PC3 cells (649):
ABHD2, ABLIM1, ABRAXAS2, ACBD3, ACTB, ACTR2, ADAM15, ADD3, ADNP2, AGFG1, AGGF1, AKAP1, ALCAM, ALDH3A2, ALDH6A1, ANAPC5, ANK3, ANKHD1, ANKHD1-EIF4EBP3, ANKRD11, ANKRD12, AP3D1, ARF1, ARIH1, ARL5A,
ARL6IP5, ASAP1-IT1, ASPH, ASRGL1, ATF6, ATG12, ATP13A3, ATP1B1, ATP2B1, ATP6V1A, ATRX, ATXN7, ATXN7L3B, BAG5, BARD1, BAZ1A, BBS4, BBX, BCL7A, BCLAF1, BHLHE40, BICD2, BLTP2, BMPR2, BPTF,
BRCC3, BRD2, BTG1, BUB1, CA12, CALD1, CALM1, CALU, CAMKK2, CAMSAP2, CAP2, CAPRIN1, CCDC15, CCDC6, CCDC88A, CCND1, CCNE2, CCNG2, CCT2, CD44, CD46, CDC14B, CDC27, CDC42BPA, CDK19,
CEP104, CEP350, CEP57, CEP68, CEP76, CERT1, CFLAR, CHAF1A, CHD4, CHM, CHMP2B, CHRM3, CHURC1-FNTB, CLCN3, CLIC4, CLINT1, CLPTM1, CNNM3, COIL, COPA, COX20, CPNE3, CREB1, CSAD, CSNK2A1,
CUL4B, CXADR, CYB561, CYP1B1, DAB2, DAG1, DBT, DCAF13, DCAF16, DCAF7, DCBLD2, DCTN5, DDX17, DDX24, DDX3X, DENND5B, DEPDC1, DESI2, DHX9, DICER1, DKC1, DLC1, DLG1, DNAJB1, DNAJB14,
DNAJC16, DNAJC22, DNASE2, DSC2, DUSP4, DYNC1LI2, DYRK2, EBP, EDEM3, EFCAB14, EFNB2, EGFR, EHBP1, EID1, EIF4A1, EIF4EBP2, EIF4G1, EIF4G3, EIF5, EIF5B, ELAVL2, ELF1, ELK1, ELOA, EML4,
ENC1, ENDOD1, ENO1, EP300, EPRS1, ERLIN1, ESF1, ETV1, ETV5, EXOC5, EXOSC2, EXPH5, EZR, F11R, F2RL1, FAF2, FAM120A, FAM169A, FBXO21, FERMT2, FEZ2, FICD, FKBP14, FKSG49, FLOT1,
FNDC3B, FNTB, FOXN3, FOXO3, FUS, FXR1, FZD5, FZD8, GALNT1, GALNT4, GART, GATAD1, GATC, GIT2, GLG1, GLIPR1, GLUL, GNB1, GNB5, GNL3L, GNS, GOLGA8A, GOLGA8B, GOSR1, GPATCH8,
GPD2, GRB10, GTF2F1, GTF2I, GTSE1, GULP1, H3-3A, HACD3, HADHA, HELLS, HIPK1, HIPK2, HLA-B, HMGXB4, HNRNPC, HOXA10, HOXA5, HPS5, HSP90B1, HSPA4, HSPD1, HSPH1, IGF2BP3, IGF2R, IGFBP5,
IL17RC, IL6ST, IL7R, ILF3, ILRUN, ING3, INSR, INTS6, IQGAP1, ITCH, ITGA2, ITGBL1, IVD, JRK, KAT6B, KCNMA1, KCTD12, KDM2A, KDM4A, KDM4B, KHDRBS1, KIDINS220, KIF14, KIF5B, KLF5,
KLHDC10, KLHL20, KMT2A, KMT5B, KPNA3, KPNB1, KRAS, KRIT1, KRR1, KTN1, LAMP1, LDLR, LEPROT, LIAS, LIMS1, LINC00273, LMAN1, LOC101060181, LOC101060321, LOC101060389, LOC402469, LOC440434, LOC441155, LPP, LRP12,
LRP8, LRRC23, LTBP1, LUC7L3, LYN, LYPLA1, M6PR, MAGT1, MAP4, MAPK14, MARCHF6, MARCKS, MAT2A, MAVS, MBD4, MBNL1, MBP, MBTPS2, MCAM, MCM4, MCOLN1, MECOM, MED1, MED13, MED13L,
MET, METAP2, MFN2, MIR3620, MIR3652, MIR4745, MIR664B, MIS18BP1, MLEC, MMP16, MOB1A, MOSPD2, MRPS31, MTDH, MTF2, MTMR1, MTPAP, MYCBP2, MYH10, MYO10, MYO6, NAA15, NAA35, NAA40, NBN,
NBPF1, NBPF10, NBPF12, NBPF9, NCOA3, NEK1, NEK2, NFAT5, NFATC2IP, NFIB, NFIC, NFKBIA, NGLY1, NIP7, NIPSNAP1, NKTR, NPAT, NPEPPS, NR1D2, NR2F2, NRIP1, NSD2, NUBPL, NUCKS1, NUFIP1,
NUSAP1, NXT2, OSBPL1A, OSBPL8, OTUD4, OXR1, PALLD, PALM2AKAP2, PAPOLA, PAPSS2, PBX1, PCBP2, PCNX1, PCYOX1, PDCD6, PDE1C, PDLIM5, PDP1, PDPK1, PEG10, PERP, PHACTR2, PHF3, PHTF2, PIAS1,
PICALM, PKN2, PKP4, PLAGL1, PLAU, PLCB4, PLEC, PLEKHA1, PLEKHA2, PLEKHA5, PLEKHB2, PLPBP, PLPP3, PMAIP1, POC1B-GALNT4, POGLUT1, PPAT, PPFIA1, PPFIBP1, PPIG, PPM1A, PPP1R10, PPP1R12A, PRKACB, PRKCI,
PRNP, PRP4K, PRPF31, PRPF4, PRPF40A, PRPF6, PRPS1, PRRC1, PRRC2C, PSAP, PSAT1, PSD3, PSMC2, PSMD1, PSME4, PTBP1, PTER, PTGFR, PTP4A2, PTPN1, PTPN11, PTPRF, PUM1, PURA, PWP1,
QKI, RAB11FIP2, RAB14, RAB23, RAB29, RAB5A, RABGAP1, RAD21, RALBP1, RANBP2, RANGAP1, RAP2A, RAPGEF2, RBBP6, RBFOX2, RBM25, RBM4, RC3H2, RECQL, REST, RFC3, RHOBTB3, RIOK3, RNFT1, RNGTT,
RO60, RPL13P5, RPS11, RPS6KA5, RRAGC, RRBP1, RRM1, RRN3, RRN3P1, RRN3P2, RSRC1, RSRC2, RSRP1, RUFY3, RYBP, SART3, SCAF11, SCAMP1, SCYL2, SDHC, SEC14L1, SEC22B, SEC23IP, SEC63, SECISBP2L,
SEL1L, SERINC3, SETX, SF1, SF3B1, SFSWAP, SGCB, SGPP1, SH3BP5, SIKE1, SKAP2, SLC16A3, SLC23A2, SLC25A16, SLC25A36, SLC26A2, SLC29A1, SLC35A3, SLC35D1, SLC35E1, SLC39A6, SLC39A9, SLC4A7, SLC5A3, SLC7A1,
SLIT2, SMAD1, SMAD5, SMARCA4, SMARCC1, SMC3, SMC4, SMC5, SMG1, SNAP23, SNORA48, SNORA56, SNORA67, SNORD10, SNTB2, SNX27, SON, SORD, SORL1, SOX4, SOX9, SPAG9, SPEN, SPIN1, SPOP,
SPTLC1, SQLE, SRP72, SRPK2, SRPRA, SRRM1, SRRM2, SRSF11, SRSF7, SSB, SSH1, SSPN, SSRP1, STAG2, STAT1, STIP1, SUZ12, SUZ12P1, SYNCRIP, SYNJ2, SYNJ2BP, SYNJ2BP-COX16, SZRD1, TAF9B, TAGLN2,
TARS2, TBC1D3, TBC1D3F, TBC1D3P1-DHX40P1, TBC1D5, TBL1X, TCAF1, TCF25, TCF4, TCF7L2, TEAD1, TFAM, TGFBRAP1, TGIF2, TGOLN2, THOC2, THUMPD1, TMEM260, TMEM97, TNPO1, TNPO2, TNPO3, TOB2, TOP1, TOP2A,
TOR1AIP1, TOX4, TPR, TRA2A, TRA2B, TRAK2, TRIM14, TRIM38, TRIO, TRIOBP, TRMT2B, TRRAP, TSPAN4, TSPAN5, TTBK2, TTC17, TTC3, TTC3P1, TTPAL, TULP3, TWF1, TXNIP, UBE2G2, UBE2H, UBE2J1,
UBE2W, UBN1, UBXN4, UBXN7, UFL1, UGCG, USO1, USP1, USP10, USP13, USP33, USP34, VASH2, VEZF1, VGLL4, WAC, WASHC4, WASL, WDR1, WIPI2, WNK1, WWTR1, XPO7, XRCC2, YIPF5,
YLPM1, YY1, ZBTB38, ZBTB43, ZC2HC1A, ZC3H11A, ZC3H15, ZCCHC24, ZEB1, ZFR, ZKSCAN1, ZNF12, ZNF136, ZNF148, ZNF22, ZNF24, ZNF264, ZNF292, ZNF44, ZNF609, ZNF652, ZNF654, ZNF814, ZWILCH

Up in PC3 cells (21):
AMFR, BCL2L2-PABPN1, C5AR1, CEP152, CTSZ, EFCC1, HNRNPL, LMNB1, MCM4, MIR622, PABPN1, PPP1R3A, PPP3R1, RBBP4P4, RCC1, SIGLEC8, SRSF6, SSR3, TACR1, UGT2B17, XAGE1B
